Gene list: LJP006 HCC515 24H-mitoxantrone-3.33
Species: Homo sapiens
Database: Enrichr library LINCS L1000 Chem Pert
Set type: genes differentially expressed after treatment with a drug or compound
Resource: https://clue.io/

Up-regulated or higher (160):
ABCA1, ABCG2, ADAMTS1, ADRB2, AIF1, ALCAM, ALDH1A3, ANPEP, AOC1, APLP2, APOBEC3G, APOLD1, ASAH1, ASCL1, ATF3, BCHE, BEX1, BNIP3L, BSG, CADM1, CCL18, CCL4, CCL5, CCN2, CD300A,
CD8A, CD9, CDH11, CDH6, CDKN2A, CEACAM6, CHI3L1, CLU, COCH, COL6A3, COXFA4L2, CPM, CPVL, CRABP1, CRYAB, CSRP2, CTSC, CTSO, CXCL10, CXCL13, CXCR4, CYBA, CYP26B1, DACH1, DKK2,
DPP4, DUSP1, EDNRA, EGR1, EGR2, EGR3, ENO3, ENPEP, ERLIN2, F13A1, FABP7, FCER1G, FCGRT, FHL1, FOLH1, FOSB, FOXO4, FRY, FST, FZD7, GADD45A, GADD45B, GADD45G, GATM, GLRX,
GPX1, GPX3, GPX7, H3-3B, HERC5, ID4, IDS, IFI44, IFI6, IFIT1, IFIT2, IFIT3, IFITM1, IGF1, IGFBP7, ISG15, KCNJ2, KRT5, LAMP2, LAMP3, LAMP5, LGALS3, LYN, MAN1A1, MDK,
MEF2C, MIR22HG, MOSPD1, MTSS1, MX1, NIBAN1, NPC1, NR3C1, NR4A1, NR4A2, OAS1, OASL, PAN2, PDK4, PEG3, PENK, PIK3R3, PLAU, PLIN2, PLVAP, PMAIP1, PPP1R15A, PRDX2, PTGS2, PTN,
RBP1, RCAN1, RCBTB2, REEP5, RGS17, RHOBTB3, RIOK3, ROBO1, RRAGD, RSAD2, S100A2, SC5D, SERPINF1, SFRP1, SH3BGRL, SKP1, SPARCL1, SPOCK1, STC1, SYNE1, TARP, TBX3, TENT5A, THY1, TIMP3,
TMEM45A, TSPAN7, TUSC3, TXNIP, UCP2, VDAC1, WFDC2, WWTR1, ZFP36, ZNF91

Down-regulated or lower (51):
- MSLN (mesothelin)
- DNAJB1 (DnaJ heat shock protein family (Hsp40) member B1)
- MRTFB (myocardin related transcription factor B)
- OBSL1 (obscurin like cytoskeletal adaptor 1)
- GAS2L1 (growth arrest specific 2 like 1)
- PCNA (proliferating cell nuclear antigen)
- KIF20A (kinesin family member 20A)
- RRP1B (ribosomal RNA processing 1B)
- ENC1 (ectodermal-neural cortex 1)
- SPINK1 (serine peptidase inhibitor Kazal type 1)
- HSPA8 (heat shock protein family A (Hsp70) member 8)
- NEK7 (NIMA related kinase 7)
- LASP1 (LIM and SH3 protein 1)
- GRB7 (growth factor receptor bound protein 7)
- DDIT4 (DNA damage inducible transcript 4)
- CDC25A (cell division cycle 25A)
- AARS1 (alanyl-tRNA synthetase 1)
- CCNA2 (cyclin A2)
- CASP6 (caspase 6)
- MLPH (melanophilin)
- ITGA6 (integrin subunit alpha 6)
- CSRP1 (cysteine and glycine rich protein 1)
- PIK3C2B (phosphatidylinositol-4-phosphate 3-kinase catalytic subunit type 2 beta)
- JCHAIN (joining chain of multimeric IgA and IgM)
- PSMD4 (proteasome 26S subunit ubiquitin receptor, non-ATPase 4)
- CDCA4 (cell division cycle associated 4)
- USP6NL (USP6 N-terminal like)
- ASPM (assembly factor for spindle microtubules)
- BHLHE40 (basic helix-loop-helix family member e40)
- ARPP19 (cAMP regulated phosphoprotein 19)
- MYH10 (myosin heavy chain 10)
- PON2 (paraoxonase 2)
- MRPL12 (mitochondrial ribosomal protein L12)
- HSPA2 (heat shock protein family A (Hsp70) member 2)
- NEK2 (NIMA related kinase 2)
- TOP2A (DNA topoisomerase II alpha)
- NFKBIA (NFKB inhibitor alpha)
- KRT18 (keratin 18)
- PDS5A (PDS5 cohesin associated factor A)
- BLMH (bleomycin hydrolase)
- SMAD1 (SMAD family member 1)
- CANT1 (calcium activated nucleotidase 1)
- ADGRG6 (adhesion G protein-coupled receptor G6)
- DNM1L (dynamin 1L)
- PARP2 (poly(ADP-ribose) polymerase 2)
- KPNA2 (karyopherin subunit alpha 2)
- BUB1 (BUB1 mitotic checkpoint serine/threonine kinase)
- PRKACB (protein kinase cAMP-activated catalytic subunit beta)
- CACYBP (calcyclin binding protein)
- AHNAK (AHNAK nucleoprotein)
- CENPF (centromere protein F)
